Gene set: S0-EE-YRH3_10uM
Species: Homo sapiens
Database: Harmonizome dataset NIBR DRUG-seq U2OS MoA Box Gene Expression Profiles
Description: Dose=10uM, [3-[[4-(aminomethyl)-1-(5,6-dimethyl-7H-pyrrolo[2,3-d]pyrimidin-4-yl)piperidine-4-carbonyl]amino]phenyl] N,N-dimethylcarbamate, LIMK2 gene inhibitor;LIMK1 gene inhibitor targeting LIMK1, LIMK2 (Novartis, 127047919)
Link: https://pubchem.ncbi.nlm.nih.gov/compound/127047919
Set type: drug perturbation
Association: gene-drug perturbation associations by differential expression of gene following drug perturbation
Measurement: gene expression by RNA-seq

Increased expression (23):
- ROMO1 (reactive oxygen species modulator 1)
- RPS15 (ribosomal protein S15)
- ATOX1 (antioxidant 1 copper chaperone)
- LGALS1 (galectin 1)
- TIMP1 (TIMP metallopeptidase inhibitor 1)
- VPS28 (VPS28 subunit of ESCRT-I)
- RPS18 (ribosomal protein S18)
- C19orf33 (chromosome 19 open reading frame 33)
- PHPT1 (phosphohistidine phosphatase 1)
- C12orf57 (chromosome 12 open reading frame 57)
- RPS16 (ribosomal protein S16)
- UBC (ubiquitin C)
- RPS5 (ribosomal protein S5)
- RPL35 (ribosomal protein L35)
- MRPL52 (mitochondrial ribosomal protein L52)
- RPL18 (ribosomal protein L18)
- RPS29 (ribosomal protein S29)
- UQCR11 (ubiquinol-cytochrome c reductase, complex III subunit XI)
- ELOB (elongin B)
- FAU (FAU ubiquitin like and ribosomal protein S30 fusion)
- RPL36 (ribosomal protein L36)
- CYP4F2 (cytochrome P450 family 4 subfamily F member 2)
- POLR2L (RNA polymerase II, I and III subunit L)

Decreased expression (2):
PSD4, EIF1
